# HSDL1

Organism: Homo sapiens
Source: CM4AI KOLF21J CRISPRi Gene Perturbation Atlas, Harmonizome

Up-regulated genes (199):
ACKR2, ADAM11, ADGB, AKR1C3, ANGPTL6, AQP10, ARHGAP36, ASB9, ATP13A4, ATP8B3, AXDND1, BARX2, BHMT2, BIN2, C17orf114, C1orf141, C1orf146, C8orf34, CCDC117, CCDC25, CCDC38, CCR1, CCR4, CD19, CD3D,
CDC42EP2, CENPV, CERKL, CFAP97D2, CIMIP2B, CLEC4D, CMAS, CSAG3, CXorf58, CXorf65, DAPL1, DDX53, DENND2B, DLX4, DMRTC1, DNAAF5, DNAJC13, DRC1, DRD2, ENTPD3, ERICH6B, ERLN, F11, FAM120A, FAM167B,
FAM180A, FBXO22, FCER1A, FGF10, FGF6, FGL2, FOXP3, FRMPD1, GALP, GARIN1A, GARIN4, GCKR, GGT6, GH2, GP1BB, GPR39, GRAMD1B, GRAMD2B, GSTT2B, H1-6, HAO1, HHEX, HSPB2, HTR4, HTR6,
IL21R, IL31RA, INHA, INTS6L, IQCF1, ISM2, ITGB3, ITK, KBTBD3, KCNS1, KIF4B, KIFAP3, KL, KLHL18, KLK11, LAMA1, LAMC3, LCT, LHX2, LILRA4, LOC114841035, LOC124906892, LRRC14, LY6L, MAB21L3,
MAG, MAGED4, MEOX1, MFAP5, MINDY2, MMP12, MOG, MRPL23, MT1A, MT1M, NCK1, NDUFAF8, NLRP14, NPIPB8, NRGN, NT5C, NUP153, NYX, OR10A2, OR2A1, OR2AG1, OR56A4, OR56B2, OTOP1, OTOP2,
OTUD6A, PAQR9, PECAM1, PGA5, PIGZ, PITX2, POU4F1, PRDM7, PRODH2, PRR12, PSG8, PSMC2, PSMD13, PTGS2, PTH, PTPN7, PTPRF, PVRIG, RAB33B, RELL1, RGS4, RGS8, RXFP2, S100A3, SAA4,
SCNN1B, SDSL, SEPTIN8, SERPINA6, SERTM2, SHE, SIGLEC16, SLC11A1, SLC22A6, SLC5A7, SMIM31, SMIM34, SMPX, SOWAHA, SPDYE8, SPINT4, SPMIP1, SPNS3, SQOR, SRGN, STMN3, TACR2, TBC1D21, TBC1D26, TCAP,
TCERG1L, TDP1, TGFBR3, TMDD1, TMEM207, TMEM271, TMPRSS12, TNNI1, TPSB2, TRPC5OS, TYROBP, UNC13C, UPK3BL2, UQCRC2, WDFY4, WDR11, WEE2, WFDC1, WNT10B, WNT2B, ZEB2, ZIC4, ZNF442, ZNF71
